Gene set: PRMT5
Organism: Homo sapiens
Source: Harmonizome dataset CM4AI KOLF21J CRISPRi Gene Perturbation Atlas
Set type: gene perturbation
Association: gene-gene perturbation associations by differential expression of gene A following perturbation of gene B
Measurement: gene expression by RNA-seq
protein arginine methyltransferase 5.  (NCBI Entrez Gene Database, 10419)

Increased expression (300):
SLC46A3, LY96, ITGA10, FAM107A, SPTLC3, BHLHE40, SAMD11, ADGRG1, BTLA, OAS2, PTGDR, WT1, C11orf96, IER5L, SCARA5, PEAR1, APOH, ASB9, ST6GALNAC1, RGS8, ST8SIA4, TM4SF19, LIPH, SMIM31, SLC35E1,
SKOR2, ITIH2, KCNJ1, PCDHB10, OIT3, OPRL1, AIPL1, TMEM191B, TDO2, FAM9B, SGCA, PRICKLE4, CYP2E1, FGL1, CD160, SLC35G6, SPACA5, FILIP1L, STAP1, DIRAS3, CC2D2A, SLC23A3, B3GALT2, C9orf152, B3GNT6,
CPB2, DLX4, MEIKIN, GPR151, DLL4, WNT8A, SNPH, BHMT2, PRDM13, LIM2, ANKRD34A, TNFAIP6, OTUD6A, FAM221B, REM1, POSTN, ADAMTSL5, CAPS, BRICD5, CATSPERH, HBG2, ADGRG7, TMIGD1, FMO3, TMPRSS3,
ADRB3, TMEM40, MYPN, TBX10, MROH5, DYNAP, DDC, H3-5, DERPC, ACKR5, CSNK2A2IP, SMIM42, CIMAP1C, H4C14, CFAP276, MEIOSIN, CCDC190, PLPP4, CCDC198, SPRING1, DLK1, LRRC72, STARD6, USH1G, WEE2,
PIGZ, SLCO1B3, SRL, GJA3, ENPP6, MYO7B, FGF21, CARD18, ZNF503, RAET1E, OR2A7, SECTM1, IL1R2, UTS2, MS4A13, MIP, SCRT1, SIM2, LIX1, CLDN2, ARL5C, NKX2-6, PCDHA7, USP26, IL23R,
IFIT1B, TMEM132E, ZNF534, KCNK4, CLEC4D, ZBTB3, GPBAR1, APOL1, RSAD2, LAMP5, ZBED6, ANKRD20A1, MORN5, BRDT, ITGBL1, ITGAD, COX7B2, HSPB9, DRD2, CLEC18C, SERPINA5, ACSM5, FEZF2, MORC1, TAT,
GP1BB, FZD8, DACT3, LRRK2, KLK15, FCAR, TRADD, ARGFX, TTC24, MB, EVI2A, BTG4, PITX2, GOLGA8K, CST1, GOLGA8M, NR2F2, EBI3, PHACTR3, THTPA, WAS, MAGEC3, BTNL3, WFDC6, HTR4,
NR5A1, ADGRD1, MMP10, HIGD2B, HHLA2, TMEM215, SERPINC1, LRRC25, NKX6-1, NPAS4, AFP, TULP3, SLC14A1, FER1L6, GPER1, FBXO22, CNTD1, SGCZ, ASMT, ATP6V1B2, RBM5, GSTA4, TMPO, SLC35B1, ZGRF1,
CPD, SEC31A, ZNF81, BMS1, SDCCAG8, LRCH2, CYP3A5, ABCA4, STX6, PSMC6, RNASE1, PRPF8, RNF128, FAF2, SLC25A15, HDAC5, SNRPD2, DHX29, JADE3, GNG2, EPOP, CRYBA1, F2, SYNC, PSMG4,
COX14, ADAM2, TEKT5, NRG2, ST6GALNAC6, BAG6, GNG11, BLVRA, WDR20, MOK, CCDC180, PRPF3, BOC, GSDME, C15orf40, ZNF713, PLPPR4, SFXN1, UBR7, INTS9, INKA1, AHCYL1, ZNF619, DDIAS, FYCO1,
UPK3BL1, STXBP2, PALLD, ZDHHC6, NDUFB4, H2BC12, MAVS, ZC3H18, PDP2, NASP, METTL17, RCOR3, FRMD8, TGIF2, ELAVL3, ALDH18A1, TMED1, FMC1, WRAP53, DDX46, RIMS2, UBN2, SPOCD1, ST6GAL1, AXDND1,
ADH6, GSTZ1, MYO7A, FXYD3, ADAMTS5, MECP2, SHPRH, E2F5, GRAMD1A, BMPR2, GARIN5A, COPS7B, PPP1R17, RALBP1, MLLT10, ATRIP, SHISA5, SEPTIN7, PCDHB3, SYTL2, SUN1, SELENBP1, MATK, MGST1, IAPP

Decreased expression (135):
MYO1D MYO15A CPLX1 MROH8 CENPH FMNL3 SMIM29 TEPSIN BMP2 CHP2 THOC5 MAGEA4 C1orf105 TUBB4B LIMA1 TVP23A ERG CPNE4 C9orf153 FPGT OR10A2 ATP13A4 COXFA4L3 ATG9B IRF4
FGF18 LCP2 GLB1L DCAF4L1 HCST TMC2 ADAMTS9 TRPV3 GRM2 PDYN NTRK1 PSAT1 CHD5 RUNX3 IGSF22 OTOF ANTKMT CALHM2 CCDC170 FCRLB ANKRD53 CABCOCO1 IRGM WNT4 SDS
GARIN1A NUTM2F DKK2 ASCL2 CNBD1 SOX10 TTK WIF1 FAH FMO5 HSD11B2 CBLL1 PRMT5 SHISA9 NBPF10 CD55 INSC CIMAP3 HYDIN MRPL22 UBE2G1 LCLAT1 ZNF721 ANKRD33B INVS
LDHB AIFM1 KCMF1 BAAT MRAP C16orf96 CRAT CAMKV TMEM232 JAGN1 SMG7 ABHD18 GET1 LDHD AIFM2 ZBTB43 RGS16 GALE SH2D3A UBC PHLDA1 SETD9 RTN2 CREG2 METTL14
NRBP2 WASHC5 EPS15 ZCCHC24 C9orf40 LAMC2 PHYHD1 SWAP70 SOS1 ESPL1 GRM4 FAM241B RNF139 UBE2D3 EDN1 MUC16 MED17 MTO1 GRID2 IL17RE POLR2F MYLK APPL2 BAG5 RARRES2
ADGRB3 NEK3 LRRC69 RNF220 IPO13 FAM110A IMMP2L PRPF40A CELSR3 H1-3
